Organism: Homo sapiens
Source: Enrichr library LINCS L1000 Chem Pert Consensus Sigs
Set type: genes differentially expressed after treatment with a drug or compound
Resource: https://maayanlab.cloud/sigcom-lincs/#/Download

Up-regulated or higher (242):
ABHD3, ACOT9, AGPAT5, AK1, AKAP8, ALDH1A3, ALK, ANAPC13, AOC1, APBA2, AREG, ARHGAP45, ASS1, ATF3, ATP5F1D, BACH2, BBOF1, BEX3, BMP2, BMP7, BTBD1, BTG3, BTNL8, CACNA1A, CBR3,
CCDC90B, CCNB1, CD300A, CD79A, CD79B, CD83, CDC42SE1, CDCP1, CDH17, CDKN1A, CEACAM7, CEMIP, CHAC1, CHRNA3, CIAPIN1, CLCA1, CLCN4, CLIP2, COG2, COL11A1, COL6A2, COL9A1, COMP, CORO1A, COX16,
COX5A, CR2, CRABP1, CRISPLD2, CTNNB1, CTSK, CX3CR1, CXCL1, CXCL8, CYBA, CYCS, DBN1, DCHS1, DDX39A, DEFA5, DEFA6, DHRS2, DKK1, ELK3, EMP1, ENDOG, EPB41L4B, EPS8L3, ETV5, EVI2A,
EXOSC4, F12, F2RL1, FA2H, FABP5, FAM162A, FCGBP, FGFR4, FHIT, FRZB, G0S2, GADD45A, GAL, GAP43, GCG, GCH1, GEM, GFPT2, GNAS, GNPDA1, GOLM1, GPA33, GPX4, GRK5, GSTM3,
GTPBP3, GUCA2A, HACD3, HIGD1A, HIGD2A, HLTF, HMCES, HMGCS2, HOXD1, ID1, ID3, IFRD2, IKZF1, IL11, IL13RA2, IMPA1, ITPK1, KCNJ16, KLF2, KLF4, KRR1, KRT13, KRT5, LEF1, LEFTY1,
LGR5, LIMA1, LOXL2, LRRC15, LRRC49, LRRN3, LTB, MAB21L2, MAP1LC3B, MARCKSL1, MDK, MISP, MLF1, MMP3, MRPS16, MUC2, NAP1L3, NAT1, NDUFAF3, NDUFB1, NID2, NKX2-2, NOTCH1, NR4A2, NTS,
NUDT11, OPHN1, OXA1L, PAX5, PCDH9, PCSK1, PCSK1N, PDLIM4, PENK, PHOX2B, PI3, PIAS2, PIP, PLAC8, PLK2, PLS1, PNMA1, POSTN, POU2AF1, POU4F1, PPIF, PRPF4, PRR7, QDPR, R3HDM4,
RASGRP2, RBM34, RCAN1, REEP1, REG1A, REG1B, REG3A, RET, RFX5, RHOC, RHOF, RND3, ROBO1, RTN1, RWDD2B, S100A10, SAT1, SCAND1, SCD5, SCG2, SCYL3, SELP, SH3TC1, SHQ1, SLC25A14,
SLC26A3, SLC2A5, SLC35G2, SMAD2, SNAI2, SOX11, SPA17, SPAG6, SPINK4, SRPX, SRSF6, STMN2, SUCLG2, TAF10, TARDBP, TAX1BP3, TCEAL2, TCL1A, TCTA, TCTN2, TFF1, TGFBR2, TH, TIMM22, TIMM9,
TMEM158, TNC, TNFAIP6, TNFRSF10B, TRIM29, TSPAN1, TTC39A, TUBB2B, TXLNA, UCP2, USH1C, UST, VAMP1, VPS37B, WSB2, ZG16, ZNF423

Down-regulated or lower (246):
ERLIN1 SFTPB LAMP1 NR2F2 PAK1 CUX1 PLIN2 ZNF586 ERGIC2 FLRT3 GABARAPL1 FASN CTSH GREB1 HSP90AB1 IL1R1 JCHAIN PALMD CHN2 CST7 CPM ALDH3A2 WNT5A ERAP2 RAB40B
VPS13A TGFBR3 ENPP2 TARBP1 OPN3 MAGEA12 PLBD1 TRAM1 TNS1 CD2AP SNAPC3 SH3BGRL MAGT1 TNFSF10 AMIGO2 TLR4 TFEC AQP1 MDFIC ALOX5AP SIAH2 SIRPA EXPH5 VNN1 SINHCAF
ELP1 CES1 ADGRL2 CREB3L2 GFOD1 SPART DMXL2 MAGEA3 SEMA4C CD86 LAMP2 PLA2G7 BST2 CYB5A ARID1A NUP85 RCBTB2 SLC34A2 RORA CFH G6PD FBP1 MS4A3 PSPC1 ZNF217
CAMKK2 AKR1C1 AKR1C3 FBXO9 RAB38 FBXW7 DPP4 KRT18 ID4 IMPA2 CAP2 EFHD1 DMXL1 ITGB1BP1 PDGFC CP GULP1 HUWE1 KCNN4 EIF1AY RAPGEF4 TPBG SETD5 MBNL2 RANBP9
MACF1 CFI BICD1 PLAGL1 ATP6AP1 SFRP1 TANK CLIP1 MSMB DENND1B IFI44L HSP90B1 LANCL2 PCSK5 RRBP1 ACP5 SELENOP SLC47A1 ESR1 APLP2 PCTP FAXDC2 EIF4G1 RNASE1 COLEC11
JMJD6 LGALS3 KAT2B SLC39A8 ADCY9 S100A12 GRB14 CRISP3 HMGB3 GOLT1B HSD11B1 CITED2 KRT8 HPGD GSTP1 AR LPCAT1 AK4 DLK1 COBLL1 ZNF516 AKAP11 PBX1 FOXL2 WT1
HOPX DTX4 STX1A PSIP1 COL4A6 TGM2 LDOC1 RPL10 GRB10 YWHAB IFI27 FNDC3B SFTPA2 EIF5 AMMECR1 SEMA4A GAREM1 LDB2 XPO7 TIA1 LY6E LMO4 FRY APMAP LRRC41
FCGR2C CYP39A1 DEPP1 P4HB BAZ2B ZBTB16 ACSL1 PPL ATP9A SLPI CLEC11A NFIB DIO2 DMD PLCB1 SERPINA1 CSTA MICAL2 COL4A5 IFITM1 TOX3 KRT7 DSTN STAR SMAD6
CST6 PHACTR2 QPCT IDS CLPX TFPI GCLC ARG1 NRGN PDZK1IP1 PRSS8 HERPUD1 INSIG1 FGG ATXN1 DNM1L EMX2 OGT CADPS2 CDC20 GSTA1 KDM5D KLF6 PLEKHA5 PPM1H
ARID4B MAGEA6 RPS4Y1 ECHDC2 NUCB1 SCNN1A CXCR4 TACSTD2 IGFBP5 KLK11 SEC14L1 NCALD AZGP1 CTSC MED21 PIK3CA SULT1C2 NCOR1 NSDHL ELF5 NFATC3

Gene list: Carmofur
